Organism: Mus musculus
Source: Enrichr library SysMyo Muscle Gene Sets
Set type: genes differentially expressed in disease samples or models against controls
Resource: http://sys-myo.rhcloud.com/

Up-regulated or higher (189):
4930429F24Rik, Aak1, Abca6, Abcc1, Acad10, Ackr4, Acot10, Acta1, Actr3, Adamts2, Adamts1, Adamts9, Adamtsl2, Alpk3, Ankrd1, Anln, Apold1, Armcx4, Atp8b1, Azin1, B4galt4, BC005537, Bgn, Btbd3, Cacna2d1,
Camta1, Ccn2, Ccna2, Ccr2, Cd24a, Cdk1, Cebpd, Cemip2, Chsy1, Cilp, Cish, Clu, Col15a1, Col18a1, Col4a1, Col4a2, Col4a4, Col4a5, Col5a2, Col6a3, Col8a1, Cpeb1, Crlf1, Crybg3, Csnk1g3,
Csrp2, Cul4b, Cyb561, Depp1, Dera, Diaph2, Dio2, Dnaja4, Dock10, Dock7, Dst, Dusp1, Dusp6, Edem1, Eln, Enc1, F2r, Fat1, Fbln2, Fbn1, Fndc3b, Fos, Fstl1, Fus, Fzd2,
Gask1b, Gm13889, Golm2, Gpr153, Gxylt2, Haus8, Hmcn1, Hmgn3, Hspa1l, Hspb7, Ift122, Igfbp7, Il13ra1, Inafm2, Itga1, Itgbl1, Jpt1, Jun, Kif5b, Klf2, Klf6, Lama2, Lamc1, Lncpint, Lox,
Loxl2, Lrsam1, Ltbp2, Map4, Mcl1, Mdrl, Meox1, Mfap4, Mfap5, Mical3, Mllt11, Mmp23, Mybpc2, Mybpc3, Myh7, Myl12a, Myl4, Myo7a, Myocd, Nherf4, Nmrk2, Nox4, Nppb, Nrap, Nrp2,
Pcdh17, Pdgfc, Perp, Pfkp, Phlda1, Phldb2, Pkp2, Polr1e, Ppic, Ppm1e, Ppp1r3c, Prkar1a, Prkg1, Ptger4, Ptpn3, Pxdn, Pmp22, Pygl, Rbms1, Resf1, Rhobtb1, Rhoq, Rras2, Rtn4, Scpep1,
Serpine1, Sgk1, Spp1, Sh3bgrl, Slc38a2, Smyd2, Socs2, Sorbs2, Sorl1, Sparc, Spry1, Svep1, Synm, Synpo2l, Tbc1d12, Tent5a, Tet2, Tgfb2, Thbs4, Thrap3, Timp1, Tmem184b, Tmem184c, Tmem245, Tmx1,
Tnc, Tnnt3, Tox3, Ttc13, Tulp4, Ube2g1, Upp1, Usp34, Vasp, Vgll3, Wsb1, Wwtr1, Yipf5, Zdhhc14

Gene list: MGS983 Murine age9wk heart angiotensin 2 treated 7days v WT GSE59437
Study: GSE59437
